Organism: Homo sapiens
Source: Enrichr library RNAseq Automatic GEO Signatures Human
Set type: genes differentially expressed between conditions of a GEO RNA-seq study

Up-regulated or higher (249):
ABCB4, ABL1, ACVR1B, ACVRL1, ADAMTS10, ADAMTS7, ADARB1, ADGRG3, AGPAT4, AK1, ALDH1A2, ALOX5, APOBEC3G, APOO, ASAP2, AUTS2, BAALC, BAIAP2L2, BASP1, BCAT1, BCL11B, BCL2, BCL9L, BHLHE40, BMP6,
BRPF3, BTBD19, CA2, CARD19, CARMIL2, CARS2, CASTOR2, CCL22, CCND2, CD300LF, CDA, CEBPB, CELSR2, CENPF, CERK, CHST10, CLCF1, CLDN15, CLIC3, CLMN, CLPB, CLSTN3, COL4A2, COL7A1, COQ9,
CPNE7, CRISPLD2, CRTC1, CSF1, CTDSP1, CTSL, CXCR3, CYGB, CYP24A1, DENND1C, DENND6B, DHRS9, DNAJC4, DPF3, DPYSL3, DYNLT4, DYSF, ECE1, EDN1, EEIG1, EFL1, EIF4EBP1, ELOVL7, ENDOD1, EVL,
EXTL3, F2R, FAM78A, FAM86DP, FBP1, FGD3, FGF2, FHIP2B, FOSL2, FOXP4, G0S2, GABARAPL1, GALNT10, GCHFR, GCNT1, GEM, GGA2, GPC2, GRAP, GREM1, GRK5, HASPIN, HBEGF, HDAC7, HK2,
IFT140, IGFN1, IL9R, IRAK1, IRF8, IRS1, ITGAE, ITGAM, ITGB8, JAG1, JAG2, KCTD21, KIAA1671, KLHDC8B, KLHL25, KLHL6, LAMB3, LAMC1, LBH, LILRB4, LMTK2, LONRF3, LOXHD1, LPL, LRIG1,
LRP12, LRRC32, LRRC8A, MAGED2, MAN1C1, MAPK13, MARCHF3, MARCHF8, MCEMP1, MECP2, MEF2B, MELTF, MFSD2A, MN1, MNMIP1, MRC2, MSR1, MT1G, MYO18A, MYO7A, N4BP3, NAV2, NCBP3, NCOR2, NKD1,
NLRC3, NUMA1, NUP210, NUS1P1, NXPH4, OSBPL7, OSM, P4HTM, PCNX2, PDLIM4, PDPN, PFDN1, PFKFB4, PHLDB2, PIK3IP1, PITPNC1, PLEKHA2, PLK3, PLXNB1, PMEPA1, PPARGC1B, PPP1R13B, PPP1R14B, PPP1R16B, PRCD,
PRRC2B, PTK2B, RAB20, RAB33A, RBM38, RGCC, RGS16, RHOF, RHOH, RIPOR3, RP5-1187M17.10, RPS6KA2, RTL10, SCG5, SELENON, SEMA3C, SEMA4C, SEMA6B, SFXN4, SHOX2, SIAH3, SIN3B, SKI, SLA2, SLC11A1,
SLC20A2, SLC22A23, SLC26A6, SLC37A2, SLC45A4, SLC49A4, SLC7A5, SLC7A8, SLC9A1, SLFN13, SMARCD3, SMIM3, SNPH, SNX20, SOAT1, SOX4, SPOCK2, SPP1, ST6GALNAC2, ST8SIA6, STAG3, STS, TGFB1, TGIF1, TGM2,
THBD, TIMP3, TKTL1, TLE3, TMEM38B, TMIGD2, TNFRSF21, TNFRSF25, TPST1, TRAK1, TSPAN3, TULP4, UCK2, UPP1, UQCRC1, USP35, VWF, WNK2, XKR8, YPEL3, ZCCHC2, ZFP92, ZNF589, ZSWIM5

Down-regulated or lower (250):
LRRC59, MOB3C, ACTB, RASSF4, LAMP3, RGL1, FCN1, NISCH, ITGB2, PLXND1, DNMT1, S100A6, PPM1H, RTN2, LAD1, ADAMTS14, ADGRE2, HLA-DQB1, MKNK1, FSCN1, VASP, ZNF710, ESPL1, AGRN, LGALS1,
RRAS, PAK1, IL18BP, GSR, KCNJ2, ATP6V0A1, RASA4, PDIA6, GAS2L3, ACP2, TMEM164, IQSEC2, SEC14L1, S100A8, ATG7, CRACD, CALR, ARHGAP31, NECTIN2, SMCO4, POR, LILRB2, FERMT3, MYO1C, TNF,
AC010980.2, ACP5, PRDX1, SLAMF7, CST3, S1PR2, CPPED1, BAIAP2, ZNF467, TRIM47, CDC42EP2, DAGLA, GSN, TRPM2, TRIM36, ITPRIPL2, IGSF6, HSPB1, CYP27A1, RAB7B, RTL5, CAMKK2, SGPP2, HCAR2, PVR,
CREB5, ZYX, DEPP1, PRKAG3, RASAL1, MTHFD2, ATF5, HCK, HSPA1A, OSGIN1, TXN, TNFRSF18, CCL24, LMNA, GAS2L1, STAB1, CD180, CCNYL1, ASRGL1, FRY, MPEG1, SGTB, NFE2L1, IRAK2, PRMT2IP,
DDB1, ARPC4, PTGS1, ANKRD13A, SLC2A6, ITGAX, PMFBP1, TNFRSF8, SLC8A1, CPED1, SECTM1, SDC2, GPR157, TBC1D14, SLC25A30, FLVCR2, OLFM1, CLEC4A, GNAI2, CALHM6, EPHB2, SLC1A5, TIFAB, EBI3, PTGER2,
FPR1, PCYT1A, STK40, SNX11, PRKCD, RNF19B, KLF11, IMPDH1, ABCC1, POU2F2, RHBDD2, SASH1, GRK3, PLXNA1, NIBAN2, SDC4, CDKN1A, RHOG, TNFRSF4, PARM1, MMP9, GCLC, ATP6AP1, PTGIR, MARCKSL1,
RIN2, PLBD1, PTAFR, DTX1, CDC42BPB, NFAM1, ALOX15B, NAV1, TSPAN33, MAN2B1, POU5F1P3, FGD4, DPYSL2, CCNB2, PDLIM7, ADM, FPR2, TMEM106A, RP11-443P15.2, CRIM1, GPR68, PXDC1, CASS4, OGG1, MB21D2,
WNT5B, RASA4B, ADA, BLVRA, HCAR3, NAGK, RAB32, SWAP70, ZBED1, HYAL2, ETV5, MAMLD1, AKR1A1, ZBTB7B, CAPG, CRLF2, SLAMF8, CAMK1, PLK2, L1CAM, MYO1E, COTL1, CSF2RA, FES, TUBA1B,
PXN, IL1R1, ANXA2, ABCC3, MARCKS, SPRED1, MNDA, S100A4, ZBTB46, HLA-DRB1, AGAP3, SLCO3A1, DUSP5, RP11-12A2.1, TXLNB, ETS2, NLN, TLR8, TICAM2, RNF144B, GPR35, TALDO1, NOTCH3, RASL10A, TRPV2,
NT5DC2, EXOC3, SH3BP5, RAB39A, PHLDA1, CDKN2B, DTX4, HLX, EMILIN2, RTN1, SCPEP1, MSC, ARHGEF40, S100A9, IGFLR1, MSN, TGFBI, CTNNBIP1, CFP, HSPA5, THBS1, TTYH2, CD276, TMEM158, RHOU

Set: Private Vitamin Personalized Approach GSE156124 1
Study: GSE156124
